Organism: Homo sapiens
Source: Enrichr library LINCS L1000 Chem Pert
Set type: genes differentially expressed after treatment with a drug or compound
Resource: https://clue.io/

Up-regulated or higher (49):
- ITGA3 (integrin subunit alpha 3)
- MOAP1 (modulator of apoptosis 1)
- H2BC12 (H2B clustered histone 12)
- ITPR3 (inositol 1,4,5-trisphosphate receptor type 3)
- SNX10 (sorting nexin 10)
- IL13RA2 (interleukin 13 receptor subunit alpha 2)
- AHNAK2 (AHNAK nucleoprotein 2)
- NELL2 (neural EGFL like 2)
- H2BC12L (H2B clustered histone 12 like)
- ID1 (inhibitor of DNA binding 1)
- RET (ret proto-oncogene)
- FOLR1 (folate receptor alpha)
- TDO2 (tryptophan 2,3-dioxygenase)
- OBSL1 (obscurin like cytoskeletal adaptor 1)
- SCG2 (secretogranin II)
- DPP4 (dipeptidyl peptidase 4)
- FAS (Fas cell surface death receptor)
- MAOA (monoamine oxidase A)
- FHL1 (four and a half LIM domains 1)
- RAB11FIP2 (RAB11 family interacting protein 2)
- PCP4 (Purkinje cell protein 4)
- DACH1 (dachshund family transcription factor 1)
- IGFBP6 (insulin like growth factor binding protein 6)
- CD163 (CD163 molecule)
- HEBP1 (heme binding protein 1)
- H2BC5 (H2B clustered histone 5)
- NMU (neuromedin U)
- GNA15 (G protein subunit alpha 15)
- CACNA1D (calcium voltage-gated channel subunit alpha1 D)
- SCG5 (secretogranin V)
- TFPI2 (tissue factor pathway inhibitor 2)
- PTPRN2 (protein tyrosine phosphatase receptor type N2)
- PRKAR2B (protein kinase cAMP-dependent type II regulatory subunit beta)
- LAPTM5 (lysosomal protein transmembrane 5)
- CRYAB (crystallin alpha B)
- CXADR (CXADR cell adhesion molecule)
- HMOX1 (heme oxygenase 1)
- GDPD5 (glycerophosphodiester phosphodiesterase domain containing 5)
- LAMB1 (laminin subunit beta 1)
- PLA2G2A (phospholipase A2 group IIA)
- CCND2 (cyclin D2)
- PRUNE2 (prune homolog 2 with BCH domain)
- FOSL1 (FOS like 1, AP-1 transcription factor subunit)
- PPP1R13B (protein phosphatase 1 regulatory subunit 13B)
- ARHGAP29 (Rho GTPase activating protein 29)
- CYB561 (cytochrome b561)
- ACOX2 (acyl-CoA oxidase 2)
- SELENOP (selenoprotein P)
- APLP2 (amyloid beta precursor like protein 2)

Down-regulated or lower (63):
- NUPR1 (nuclear protein 1, transcriptional regulator)
- TCF4 (transcription factor 4)
- XIST (X inactive specific transcript)
- LMCD1 (LIM and cysteine rich domains 1)
- SLC7A5 (solute carrier family 7 member 5)
- PYCR1 (pyrroline-5-carboxylate reductase 1)
- SQLE (squalene epoxidase)
- TPM1 (tropomyosin 1)
- WNT5A (Wnt family member 5A)
- SCD (stearoyl-CoA desaturase)
- XBP1 (X-box binding protein 1)
- SFRP1 (secreted frizzled related protein 1)
- CD24 (CD24 molecule)
- NREP (neuronal regeneration related protein)
- THBS1 (thrombospondin 1)
- HMGCR (3-hydroxy-3-methylglutaryl-CoA reductase)
- COL5A1 (collagen type V alpha 1 chain)
- TGFBI (transforming growth factor beta induced)
- CILP (cartilage intermediate layer protein)
- UGCG (UDP-glucose ceramide glucosyltransferase)
- LDLR (low density lipoprotein receptor)
- ROBO1 (roundabout guidance receptor 1)
- PLAU (plasminogen activator, urokinase)
- GREM1 (gremlin 1, DAN family BMP antagonist)
- DEPTOR (DEP domain containing MTOR interacting protein)
- CFLAR (CASP8 and FADD like apoptosis regulator)
- SEMA3C (semaphorin 3C)
- LGR4 (leucine rich repeat containing G protein-coupled receptor 4)
- MTHFD2 (methylenetetrahydrofolate dehydrogenase (NADP+ dependent) 2, methenyltetrahydrofolate cyclohydrolase)
- EGF (epidermal growth factor)
- CREB3L1 (cAMP responsive element binding protein 3 like 1)
- PMAIP1 (phorbol-12-myristate-13-acetate-induced protein 1)
- CEACAM6 (CEA cell adhesion molecule 6)
- CNN1 (calponin 1)
- CKAP4 (cytoskeleton associated protein 4)
- VEGFA (vascular endothelial growth factor A)
- EIF5A (eukaryotic translation initiation factor 5A)
- MARCKS (myristoylated alanine rich protein kinase C substrate)
- MMP12 (matrix metallopeptidase 12)
- INSIG1 (insulin induced gene 1)
- CCL2 (C-C motif chemokine ligand 2)
- CXCL12 (C-X-C motif chemokine ligand 12)
- COL5A2 (collagen type V alpha 2 chain)
- UCHL1 (ubiquitin C-terminal hydrolase L1)
- COL1A1 (collagen type I alpha 1 chain)
- PDLIM3 (PDZ and LIM domain 3)
- PHGDH (phosphoglycerate dehydrogenase)
- CDKN1C (cyclin dependent kinase inhibitor 1C)
- CSRP1 (cysteine and glycine rich protein 1)
- PCK2 (phosphoenolpyruvate carboxykinase 2, mitochondrial)
- SCGB1D2 (secretoglobin family 1D member 2)
- TGIF1 (TGFB induced factor homeobox 1)
- MARCKSL1 (MARCKS like 1)
- ANPEP (alanyl aminopeptidase, membrane)
- DDIT4 (DNA damage inducible transcript 4)
- NPR3 (natriuretic peptide receptor 3)
- GTPBP8 (GTP binding protein 8)
- APOD (apolipoprotein D)
- FASN (fatty acid synthase)
- INHBA (inhibin subunit beta A)
- IDO1 (indoleamine 2,3-dioxygenase 1)
- ATF4 (activating transcription factor 4)
- ST3GAL5 (ST3 beta-galactoside alpha-2,3-sialyltransferase 5)

Gene list: LJP006 HA1E 24H-BMS-387032-0.12
